# SUPT16H

Organism: Homo sapiens
Source: CM4AI KOLF21J CRISPRi Gene Perturbation Atlas, Harmonizome

Up-regulated genes (248):
FGD4, FUT9, LPAR5, OR9H1, ZCCHC7, TRIM6, DRP2, GALNT17, ZFP82, PFKFB1, VSTM2A, TSGA10IP, TRIM11, DNAJC22, SPON2, XK, RBM27, CIMIP2B, ARSH, ADAT3, ITGB7, COL11A2, PALB2, SAXO5, ARHGEF5,
LGALS12, GPR87, C1QL2, MINAR1, PCDHA6, YY2, C19orf67, FGF10, LONP2, GSC2, SEC14L3, CSGALNACT1, MICA, PIGZ, NOTCH2NLR, TBC1D28, CORT, POTEJ, C10orf67, ZC3H11C, TMEM255A, PMP22, CARD6, AQP7, FAM3D,
SLC24A4, LCN15, C22orf42, TMEM31, ANKRD33, AKR1B15, SPEGNB, HES3, PCDHB9, ERICH4, NHLRC4, TRADD, IP6K3, CITED1, SERPIND1, SLC9A2, CCDC71, TRMT61A, OR2AJ1, CRHR1, HSPA1A, SV2C, CACNA2D1, ZAR1L, ALG10,
HLCS, IL6, BAHCC1, PRDM12, GATA1, ARHGAP40, PAPOLB, PLEKHM3, IL15RA, UTS2B, HNRNPH1, SOWAHD, AXDND1, TOMM20, SLC4A1, ALPK2, ACTL10, TMPRSS11E, ZG16B, FAM107A, PPOX, FGF16, PLEC, CYP2E1, TSHR,
HIRA, H2AC8, SDR42E2, LANCL3, PCLO, NELL1, CNRIP1, SOX30, MTF2, ITGA11, SMIM36, S100A14, MAPK15, SYCE3, CCDC13, SSC5D, DISP1, IL5RA, LRTM3, CREM, LCN2, TLX2, TEX48, GSC, ERVV-2,
ZC3H11A, SIM2, OTUD5, CYP4Z1, C1orf87, H3-5, OLFM3, MPZL2, C8orf74, CSF1R, LOXHD1, GRIK2, ASB15, REP15, RFPL2, PLA1A, TBC1D26, MAPK11, TSEN54, NKX6-1, BUB1B-PAK6, OC90, SFN, G3BP1, OVCH1,
CRYGB, SMIM20, STAU2, ZBTB42, ETV3L, BTBD19, NEU4, PHF24, MAGED4B, IGF1, PCDHB4, CFAP126, MFAP4, SMIM22, SRRM5, KCNK10, SLC17A8, AQP4, SLC23A3, GBP4, PNMA8B, PLS1, ENTPD8, BFSP2, FOXJ1,
ABI3, CRTC1, FBXO9, PLET1, LAIR1, TSHZ3, CIDEC, ZNF705D, ALPG, FCGR2A, AKR7A3, NECAB2, MROH7, NKPD1, EBLN1, SCN10A, NTN5, MEIOB, CSDC2, SOX14, DNAAF6, TTC16, CD274, ITPKA, GPC2,
MYL4, TPPP2, KLF9, ZNF580, CD68, HSF5, SLC31A2, SCG2, LCOR, USP46, PM20D1, DMRTC1B, WDR64, FAM229B, IL12RB1, TIMM44, CAMK2A, TMEM139, SHARPIN, DRC1, DOK1, NLRP14, DENND2D, CA1, SGCG,
UBXN7, CD38, TOMM20L, TM2D1, LONRF2, TNS1, HTR4, RORB, SHISA7, C5AR1, KCNT1, CRYBA1, KLHL31, GGTA1, OPRM1, GABBR2, CSRP3, NDUFS7, MAN2A1, PPP1R27, PGA5, XCR1, CDH26
